Organism: Rattus norvegicus
Source: Enrichr library TG GATES 2020
Set type: genes differentially expressed in rat or human cells and tissues after a compound
Resource: https://toxico.nibiohn.go.jp/english/

Genes (111):
Gstt3, Ugt2b1, Tomt, Slc22a23, Mafb, Cyfip2, Slc6a6, Eif3a, Scd, Adap2, Cd14, Adh4, Creg1, Aldh1a7, Glyatl2, Ahctf1, Sbspon, App, Zfp697, Rt1-ec2, Mnd1, Anxa7, Eif1a, Chka, Fgl2,
Il1b, Akr1b15, Cidea, Aldh1a1, Ugt2b34l1, Cryl1, Mgst2, Trak1, Fmo5, Thumpd1, Serpina7, Bco1, LOC100912167, Gstm3, RT1-CE5, Vamp7, Cyp2j4, Pde4b, Sin3a, Tk1, Sds, Hibch, Kcnj15, Chd1l, Hmox1,
Cyp26a1, Fabp5, Asrgl1, LOC102549203, Dusp6, Psat1, Reep6, Acsm2, Fbxo33, Gsta3, Zdhhc2, Tusc3, Rnf31, Paqr9, Clec4a2, Dnajb9, Mx1, Abcc3, Sugct, Lox, Ugt2a1, C2cd2l, Aldh1l1, Hsph1, NUDT10,
Amacr, Cfd, Acyp2, St6galnac3, Phf19, Cdkl5, Ppp1r3b, Aimp1, Sephs2, Gstm2, Pklr, Xiap, Ephx1, Dab1, Creld2, Abhd2, Akr1c3l1, Trak2, Apoa4, Aspg, Ildr2, Spin2b, Hamp, Bmpr2, Crybg2,
Slfn3, Pilra, Tcea3, Mtmr7, Cyp2a1, Gzma, Avpi1, Aif1, Mbd1, Ccnd1, Akr7a3

Gene set: 28d NIM
